# Salicylic acid_NCI-H661

Organism: Homo sapiens
Source: Harmonizome dataset Tahoe Therapeutics Tahoe 100M Perturbation Atlas
Set type: drug perturbation
Association: gene-drug perturbation associations by differential expression of gene following drug perturbation
Measurement: gene expression by RNA-seq

Salicylic acid perturbation in NCI-H661 cell line (Tahoe Therapeutics)

Increased expression (100):
- HDAC9 (histone deacetylase 9)
- PHIP (PHIP subunit of CUL4-Ring ligase complex)
- DST (dystonin)
- SAMD4A (sterile alpha motif domain containing 4A)
- FNDC3B (fibronectin type III domain containing 3B)
- ITGAV (integrin subunit alpha V)
- DSCAM (DS cell adhesion molecule)
- BIRC6 (baculoviral IAP repeat containing 6)
- ERBB4 (erb-b2 receptor tyrosine kinase 4)
- COL5A2 (collagen type V alpha 2 chain)
- CTNNA2 (catenin alpha 2)
- NCOA2 (nuclear receptor coactivator 2)
- KDM3A (lysine demethylase 3A)
- RCOR1 (REST corepressor 1)
- PICALM (phosphatidylinositol binding clathrin assembly protein)
- RALGAPA1 (Ral GTPase activating protein catalytic subunit alpha 1)
- ATXN2 (ataxin 2)
- UACA (uveal autoantigen with coiled-coil domains and ankyrin repeats)
- LRRC4C (leucine rich repeat containing 4C)
- ADGRL2 (adhesion G protein-coupled receptor L2)
- TSC22D2 (TSC22 domain family member 2)
- PRKAG2 (protein kinase AMP-activated non-catalytic subunit gamma 2)
- HSP90B1 (heat shock protein 90 beta family member 1)
- PCDH9 (protocadherin 9)
- PUM2 (pumilio RNA binding family member 2)
- NHSL1 (NHS like 1)
- UBR5 (ubiquitin protein ligase E3 component n-recognin 5)
- PRELID2 (PRELI domain containing 2)
- ADGRV1 (adhesion G protein-coupled receptor V1)
- CHD1 (chromodomain helicase DNA binding protein 1)
- PCLO (piccolo presynaptic cytomatrix protein)
- WSB1 (WD repeat and SOCS box containing 1)
- IGF2BP3 (insulin like growth factor 2 mRNA binding protein 3)
- AKAP9 (A-kinase anchoring protein 9)
- ZNF608 (zinc finger protein 608)
- COL11A1 (collagen type XI alpha 1 chain)
- PPP6R3 (protein phosphatase 6 regulatory subunit 3)
- IMMP2L (inner mitochondrial membrane peptidase subunit 2)
- PHF21A (PHD finger protein 21A)
- GLS2 (glutaminase 2)
- TRIO (trio Rho guanine nucleotide exchange factor)
- GBE1 (1,4-alpha-glucan branching enzyme 1)
- PARD3B (par-3 family cell polarity regulator beta)
- ELF2 (E74 like ETS transcription factor 2)
- NCOA1 (nuclear receptor coactivator 1)
- TBL1X (transducin beta like 1 X-linked)
- EFNA5 (ephrin A5)
- RBPJ (recombination signal binding protein for immunoglobulin kappa J region)
- CAMTA1 (calmodulin binding transcription activator 1)
- IGF2BP2 (insulin like growth factor 2 mRNA binding protein 2)
- SMG1 (SMG1 nonsense mediated mRNA decay associated PI3K related kinase)
- MED13L (mediator complex subunit 13L)
- MACF1 (microtubule actin crosslinking factor 1)
- NTM (neurotrimin)
- NFIA (nuclear factor I A)
- LRMDA (leucine rich melanocyte differentiation associated)
- HIVEP2 (HIVEP zinc finger 2)
- AFF4 (ALF transcription elongation factor 4)
- USP9X (ubiquitin specific peptidase 9 X-linked)
- EXOC6B (exocyst complex component 6B)
- RASAL2 (RAS protein activator like 2)
- SIPA1L3 (signal induced proliferation associated 1 like 3)
- SLC2A3 (solute carrier family 2 member 3)
- RAPGEF2 (Rap guanine nucleotide exchange factor 2)
- KCTD16 (potassium channel tetramerization domain containing 16)
- CTNNA1 (catenin alpha 1)
- ANK2 (ankyrin 2)
- OGA (O-GlcNAcase)
- SREBF2 (sterol regulatory element binding transcription factor 2)
- SPTAN1 (spectrin alpha, non-erythrocytic 1)
- TENM3 (teneurin transmembrane protein 3)
- RERE (arginine-glutamic acid dipeptide repeats)
- UBE3C (ubiquitin protein ligase E3C)
- ZSWIM6 (zinc finger SWIM-type containing 6)
- COG5 (component of oligomeric golgi complex 5)
- LPIN2 (lipin 2)
- BRWD1 (bromodomain and WD repeat domain containing 1)
- GSE1 (Gse1 coiled-coil protein)
- ASNS (asparagine synthetase (glutamine-hydrolyzing))
- XPO1 (exportin 1)
- TARS1 (threonyl-tRNA synthetase 1)
- MEIS2 (Meis homeobox 2)
- P4HA1 (prolyl 4-hydroxylase subunit alpha 1)
- ANKIB1 (ankyrin repeat and IBR domain containing 1)
- DDIT4 (DNA damage inducible transcript 4)
- SIPA1L1 (signal induced proliferation associated 1 like 1)
- REV3L (REV3 like, DNA directed polymerase zeta catalytic subunit)
- KMT2C (lysine methyltransferase 2C)
- BMPR2 (bone morphogenetic protein receptor type 2)
- ZNF292 (zinc finger protein 292)
- MYH9 (myosin heavy chain 9)
- VEGFA (vascular endothelial growth factor A)
- AARS1 (alanyl-tRNA synthetase 1)
- CHD7 (chromodomain helicase DNA binding protein 7)
- KMT2E (lysine methyltransferase 2E (inactive))
- PCNX1 (pecanex 1)
- KDM4B (lysine demethylase 4B)
- KDM2A (lysine demethylase 2A)
- CTNNA3 (catenin alpha 3)
- RANBP9 (RAN binding protein 9)

Decreased expression (100):
- VIM (vimentin)
- PABPC1 (poly(A) binding protein cytoplasmic 1)
- HSP90AA1 (heat shock protein 90 alpha family class A member 1)
- HSPA5 (heat shock protein family A (Hsp70) member 5)
- HSP90AB1 (heat shock protein 90 alpha family class B member 1)
- TOP2A (DNA topoisomerase II alpha)
- PEG10 (paternally expressed 10)
- NUCKS1 (nuclear casein kinase and cyclin dependent kinase substrate 1)
- HCN1 (hyperpolarization activated cyclic nucleotide gated potassium channel 1)
- GNAS (GNAS complex locus)
- ARL6IP1 (ARL6 interacting reticulophagy regulator 1)
- GPC3 (glypican 3)
- CENPF (centromere protein F)
- METAP2 (methionyl aminopeptidase 2)
- RPS8 (ribosomal protein S8)
- RPS16 (ribosomal protein S16)
- MRPS30 (mitochondrial ribosomal protein S30)
- RPS6 (ribosomal protein S6)
- MKI67 (marker of proliferation Ki-67)
- NAP1L1 (nucleosome assembly protein 1 like 1)
- ATP5F1B (ATP synthase F1 subunit beta)
- ACTG1 (actin gamma 1)
- RPL11 (ribosomal protein L11)
- NRG1 (neuregulin 1)
- NOP58 (NOP58 ribonucleoprotein)
- HNRNPU (heterogeneous nuclear ribonucleoprotein U)
- PTMA (prothymosin alpha)
- HSPD1 (heat shock protein family D (Hsp60) member 1)
- PFN1 (profilin 1)
- HNRNPA2B1 (heterogeneous nuclear ribonucleoprotein A2/B1)
- MARCKS (myristoylated alanine rich protein kinase C substrate)
- RPS24 (ribosomal protein S24)
- KPNB1 (karyopherin subunit beta 1)
- RPL35A (ribosomal protein L35a)
- CAVIN1 (caveolae associated protein 1)
- RPL26 (ribosomal protein L26)
- ZNF385D (zinc finger protein 385D)
- PTGES3 (prostaglandin E synthase 3)
- HMGA1 (high mobility group AT-hook 1)
- ENAH (ENAH actin regulator)
- MDK (midkine)
- GAPDH (glyceraldehyde-3-phosphate dehydrogenase)
- ADGRL3 (adhesion G protein-coupled receptor L3)
- EMP1 (epithelial membrane protein 1)
- HMGB1 (high mobility group box 1)
- TMSB4X (thymosin beta 4 X-linked)
- MAP4 (microtubule associated protein 4)
- FBL (fibrillarin rRNA 2'-O-methyltransferase)
- RPS3 (ribosomal protein S3)
- TPT1 (tumor protein, translationally-controlled 1)
- CENPE (centromere protein E)
- RPL23 (ribosomal protein L23)
- RPL37 (ribosomal protein L37)
- BPTF (bromodomain PHD finger transcription factor)
- SSR3 (signal sequence receptor subunit 3)
- FBXO27 (F-box protein 27)
- YWHAB (tyrosine 3-monooxygenase/tryptophan 5-monooxygenase activation protein beta)
- EIF3A (eukaryotic translation initiation factor 3 subunit A)
- HMGB2 (high mobility group box 2)
- RAD21 (RAD21 cohesin complex component)
- MTDH (metadherin)
- RPS12 (ribosomal protein S12)
- COL1A2 (collagen type I alpha 2 chain)
- CPA6 (carboxypeptidase A6)
- GNB1 (G protein subunit beta 1)
- MYL12B (myosin light chain 12B)
- PCBP2 (poly(rC) binding protein 2)
- RPL19 (ribosomal protein L19)
- FTL (ferritin light chain)
- ANXA2 (annexin A2)
- RAI1 (retinoic acid induced 1)
- RPLP0 (ribosomal protein lateral stalk subunit P0)
- CAP1 (cyclase associated actin cytoskeleton regulatory protein 1)
- RBMS3 (RNA binding motif single stranded interacting protein 3)
- YWHAE (tyrosine 3-monooxygenase/tryptophan 5-monooxygenase activation protein epsilon)
- RSL1D1 (ribosomal L1 domain containing 1)
- WDR43 (WD repeat domain 43)
- TMSB10 (thymosin beta 10)
- RPL37A (ribosomal protein L37a)
- USP3 (ubiquitin specific peptidase 3)
- BSG (basigin (Ok blood group))
- RPL12 (ribosomal protein L12)
- NCOR1 (nuclear receptor corepressor 1)
- NACA (nascent polypeptide associated complex subunit alpha)
- YES1 (YES proto-oncogene 1, Src family tyrosine kinase)
- LHFPL6 (LHFPL tetraspan subfamily member 6)
- ZFP36L1 (ZFP36 like 1 zinc finger CCCH-type)
- EVI5 (ecotropic viral integration site 5)
- CLTC (clathrin heavy chain)
- TPX2 (TPX2 microtubule nucleation factor)
- CERT1 (ceramide transporter 1)
- HSPH1 (heat shock protein family H (Hsp110) member 1)
- ISG15 (ISG15 ubiquitin like modifier)
- EIF4G3 (eukaryotic translation initiation factor 4 gamma 3)
- RPL9 (ribosomal protein L9)
- RPS27A (ribosomal protein S27a)
- CNRIP1 (cannabinoid receptor interacting protein 1)
- DSTN (destrin, actin depolymerizing factor)
- MATR3 (matrin 3)
- PARD6B (par-6 family cell polarity regulator beta)
